9hr enalapril
Rattus norvegicus, Enrichr library TG GATES 2020

Set type: genes differentially expressed in rat or human cells and tissues after a compound
Resource: https://toxico.nibiohn.go.jp/english/

Genes (67):
- Acacb (acetyl-CoA carboxylase beta)
- Acly (ATP citrate lyase)
- Akr1c1 (aldo-keto reductase family 1, member C1)
- Akr1c19 (aldo-keto reductase family 1, member C19)
- Bco1 (beta-carotene oxygenase 1)
- Ccdc28a (coiled-coil domain containing 28A)
- Ccn2 (cellular communication network factor 2)
- Ccnd1 (cyclin D1)
- Cyp26b1 (cytochrome P450, family 26, subfamily b, polypeptide 1)
- Ddhd1 (DDHD domain containing 1)
- Elapor1 (endosome-lysosome associated apoptosis and autophagy regulator 1)
- Ethe1 (ETHE1, persulfide dioxygenase)
- Fads1 (fatty acid desaturase 1)
- Fads2 (fatty acid desaturase 2)
- Farp1 (FERM, ARH/RhoGEF and pleckstrin domain protein 1)
- Fasn (fatty acid synthase)
- Fn3k (fructosamine 3 kinase)
- Foxa1 (forkhead box A1)
- Frat2 (FRAT regulator of WNT signaling pathway 2)
- Ggact (gamma-glutamylamine cyclotransferase)
- Glyatl2 (glycine-N-acyltransferase-like 2)
- Gnb5 (G protein subunit beta 5)
- Grem2 (gremlin 2, DAN family BMP antagonist)
- H6pd (hexose-6-phosphate dehydrogenase (glucose 1-dehydrogenase))
- Hacl1 (2-hydroxyacyl-CoA lyase 1)
- Hmgcr (3-hydroxy-3-methylglutaryl-CoA reductase)
- Hykk (hydroxylysine kinase)
- Kcnj15 (potassium inwardly-rectifying channel, subfamily J, member 15)
- Kctd6 (potassium channel tetramerization domain containing 6)
- Lgals1 (galectin 1)
- LOC100912002 (uncharacterized LOC100912002)
- Mbp (myelin basic protein)
- Mcpt1 (mast cell protease 1)
- Mocos (molybdenum cofactor sulfurase)
- Nab2 (Ngfi-A binding protein 2)
- Ncoa3 (nuclear receptor coactivator 3)
- Nudt4 (nudix hydrolase 4)
- Parp4 (poly (ADP-ribose) polymerase family, member 4)
- Pla2g12a (phospholipase A2, group XIIA)
- Plpp4 (phospholipid phosphatase 4)
- Plxna2 (plexin A2)
- Pnpla3 (patatin like domain 3, 1-acylglycerol-3-phosphate O-acyltransferase)
- Postn (periostin)
- Ppm1l (protein phosphatase, Mg2+/Mn2+ dependent, 1L)
- Ptprf (protein tyrosine phosphatase, receptor type, F)
- RT1-CE16 (RT1 class I, locus CE16)
- S100g (S100 calcium binding protein G)
- Sdr39u1 (short chain dehydrogenase/reductase family 39U, member 1)
- Slc13a4 (solute carrier family 13 member 4)
- Slc1a3 (solute carrier family 1 member 3)
- Slc22a25 (solute carrier family 22, member 25)
- Slc22a5 (solute carrier family 22 member 5)
- Slc25a25 (solute carrier family 25 member 25)
- Slc30a3 (solute carrier family 30 member 3)
- Slc35d2 (solute carrier family 35 member D2)
- Slco1a4 (solute carrier organic anion transporter family, member 1a4)
- Smim1 (small integral membrane protein 1 (Vel blood group))
- Snrnp48 (small nuclear ribonucleoprotein U11/U12 subunit 48)
- Spc25 (SPC25 component of NDC80 kinetochore complex)
- Stac3 (SH3 and cysteine rich domain 3)
- Tmcc2 (transmembrane and coiled-coil domain family 2)
- Tmem79 (transmembrane protein 79)
- Trib3 (tribbles pseudokinase 3)
- Upp1 (uridine phosphorylase 1)
- Veph1 (ventricular zone expressed PH domain-containing 1)
- Zeb2 (zinc finger E-box binding homeobox 2)
- Zfp367 (zinc finger protein 367)
